# CPC006 HEPG2 6H-BRD-K04853698-10.0

Organism: Homo sapiens
Source: Enrichr library LINCS L1000 Chem Pert
Set type: genes differentially expressed after treatment with a drug or compound
Resource: https://clue.io/

Up-regulated or higher (158):
TAF1D, HNRNPA3, ARIH1, DICER1, FOXC2, ANKRD10, UTP14A, CARMIL1, ACO2, ZNF79, BRD3OS, ITGB5, CALU, ZNF783, MPZL1, TNFAIP8, DMWD, IGLV6-57, TCP11L1, UBQLN2, TMT1A, NPAS2, ITGB1BP1, NTRK2, HNF4G,
TMPRSS3, KCNA2, ABI2, LAP3, TBC1D1, PRCP, DTX2, HDAC6, NPR2, ADCYAP1, CDC40, IL16, LMO4, TG, MLEC, MPP3, CEP72, ZNHIT6, NPR1, ALDH3A2, BAG3, CYP51A1, KCNMA1, IER3IP1, CEP76,
NQO2, CA4, INTS9, ATP2B1, PAX4, ASPN, MTCL1, IFNW1, LOXL2, IFNGR1, PTMA, CPD, CACNA1B, JPT2, DDX28, WSB1, GPR107, HSP90B1, TAPBPL, BMP10, TAF4, ADO, RNF19B, ZXDC, HUS1,
PNP, HAVCR1, EDA, HUNK, TM4SF1, TJAP1, AK2, AASS, WASHC3, SH3BP5, ATP11A, JUN, OPRM1, PLCE1, PATJ, HTR5A, ZNF329, ADRA1A, TAFAZZIN, VEGFA, CLN8, HAUS5, CCDC30, ZXDB, ZRSR2,
KLHL26, MARS1, NR0B2, KLK13, COMMD8, ATXN2L, APBA1, HIC2, ATP1B1, IBTK, NPTN, REEP5, ZNHIT2, TPI1, CLDN15, IGHM, RTN3, NOX4, ZNHIT3, LOC145678, ITGB6, HOMER2, SASH3, DDX31, TGM2,
ARHGAP19, CCND2, C11orf71, HFE, NR0B1, KDM4A, CEP104, HSPA1L, TAX1BP1, RETSAT, EPOR, DLEC1, PRPF18, CCL25, TAF1A, DTNA, CXCR5, ADAMTS7, KDM3A, CCDC59, CAPN10, SLC14A2, IL12A, TM9SF1, CFH,
OR10J1, TCF12, DKK3, ZWILCH, UBR7, RBPMS, ZNF787, ARSD

Down-regulated or lower (118):
- ABCF3 (ATP binding cassette subfamily F member 3)
- ADCY2 (adenylate cyclase 2)
- ADGRB1 (adhesion G protein-coupled receptor B1)
- ADGRB3 (adhesion G protein-coupled receptor B3)
- ADM (adrenomedullin)
- ADO (2-aminoethanethiol dioxygenase)
- AKR1C1 (aldo-keto reductase family 1 member C1)
- AMZ2 (archaelysin family metallopeptidase 2)
- ANKRD12 (ankyrin repeat domain 12)
- APOC4 (apolipoprotein C4)
- ARHGAP25 (Rho GTPase activating protein 25)
- ARPP19 (cAMP regulated phosphoprotein 19)
- ARTN (artemin)
- ASGR2 (asialoglycoprotein receptor 2)
- ATP5PD (ATP synthase peripheral stalk subunit d)
- ATP6V0A2 (ATPase H+ transporting V0 subunit a2)
- ATXN7L1 (ataxin 7 like 1)
- AURKA (aurora kinase A)
- BABAM2 (BRISC and BRCA1 A complex member 2)
- BAHD1 (bromo adjacent homology domain containing 1)
- BCAT1 (branched chain amino acid transaminase 1)
- BRCA2 (BRCA2 DNA repair associated)
- BUB1 (BUB1 mitotic checkpoint serine/threonine kinase)
- C6orf62 (chromosome 6 open reading frame 62)
- C9 (complement C9)
- CALR (calreticulin)
- CASKIN2 (CASK interacting protein 2)
- CASP2 (caspase 2)
- CCDC177 (coiled-coil domain containing 177)
- CD6 (CD6 molecule)
- CD81 (CD81 molecule)
- CDHR1 (cadherin related family member 1)
- CENPC (centromere protein C)
- CENPN (centromere protein N)
- CEP83 (centrosomal protein 83)
- CGREF1 (cell growth regulator with EF-hand domain 1)
- CHIC2 (cysteine rich hydrophobic domain 2)
- CHKA (choline kinase alpha)
- CIB2 (calcium and integrin binding family member 2)
- CLN3 (CLN3 lysosomal/endosomal transmembrane protein, battenin)
- CLTCL1 (clathrin heavy chain like 1)
- CLUL1 (clusterin like 1)
- CNTLN (centlein)
- CNTN2 (contactin 2)
- CNTNAP1 (contactin associated protein 1)
- COPB2 (coat protein complex I subunit beta 2)
- CPNE6 (copine 6)
- CRB1 (crumbs cell polarity complex component 1)
- CTNNA1 (catenin alpha 1)
- CYP1A1 (cytochrome P450 family 1 subfamily A member 1)
- DAXX (death domain associated protein)
- DCTN3 (dynactin subunit 3)
- DEGS1 (delta 4-desaturase, sphingolipid 1)
- DENR (density regulated re-initiation and release factor)
- DHRS2 (dehydrogenase/reductase 2)
- DHRS7B (dehydrogenase/reductase 7B)
- DIAPH1 (diaphanous related formin 1)
- DKFZP547G183
- DNAJB1 (DnaJ heat shock protein family (Hsp40) member B1)
- DR1 (down-regulator of transcription 1)
- DUSP3 (dual specificity phosphatase 3)
- DUSP4 (dual specificity phosphatase 4)
- EDDM3B (epididymal protein 3B)
- EED (embryonic ectoderm development)
- EFNB1 (ephrin B1)
- ELP5 (elongator acetyltransferase complex subunit 5)
- EML3 (EMAP like 3)
- EP300 (EP300 lysine acetyltransferase)
- EPX (eosinophil peroxidase)
- ERG (ETS transcription factor ERG)
- ERLIN1 (ER lipid raft associated 1)
- ERN1 (endoplasmic reticulum to nucleus signaling 1)
- ESRRA (estrogen related receptor alpha)
- ETV6 (ETS variant transcription factor 6)
- EVA1B (eva-1 homolog B)
- FAM114A2 (family with sequence similarity 114 member A2)
- FBXW7 (F-box and WD repeat domain containing 7)
- FDFT1 (farnesyl-diphosphate farnesyltransferase 1)
- FGFR1 (fibroblast growth factor receptor 1)
- FPGT (fucose-1-phosphate guanylyltransferase)
- GABRA4 (gamma-aminobutyric acid type A receptor subunit alpha4)
- GAR1 (GAR1 ribonucleoprotein)
- GFI1B (growth factor independent 1B transcriptional repressor)
- GFOD1 (Gfo/Idh/MocA-like oxidoreductase domain containing 1)
- GNG11 (G protein subunit gamma 11)
- HADHB (hydroxyacyl-CoA dehydrogenase trifunctional multienzyme complex subunit beta)
- HAT1 (histone acetyltransferase 1)
- HLTF (helicase like transcription factor)
- HNRNPU (heterogeneous nuclear ribonucleoprotein U)
- HOOK1 (hook microtubule tethering protein 1)
- LBR (lamin B receptor)
- LDAH (lipid droplet associated hydrolase)
- LINC00652 (long independently transcribed non-coding RNA 652)
- LSR (lipolysis stimulated lipoprotein receptor)
- NGRN (neugrin, neurite outgrowth associated)
- NMT1 (N-myristoyltransferase 1)
- OPLAH (5-oxoprolinase, ATP-hydrolysing)
- PDLIM1 (PDZ and LIM domain 1)
- PMAIP1 (phorbol-12-myristate-13-acetate-induced protein 1)
- PRKACA (protein kinase cAMP-activated catalytic subunit alpha)
- RAB11FIP2 (RAB11 family interacting protein 2)
- RAB3A (RAB3A, member RAS oncogene family)
- RMC1 (regulator of MON1-CCZ1)
- RRN3 (RNA polymerase I transcription factor RRN3)
- RSRP1 (arginine and serine rich protein 1)
- SATB1 (SATB homeobox 1)
- SCAND1 (SCAN domain containing 1)
- SLC2A6 (solute carrier family 2 member 6)
- SLC35F6 (solute carrier family 35 member F6)
- SPX (spexin hormone)
- SQOR (sulfide quinone oxidoreductase)
- STAT5B (signal transducer and activator of transcription 5B)
- STK25 (serine/threonine kinase 25)
- SUGCT (succinyl-CoA:glutarate-CoA transferase)
- TIMM17B (translocase of inner mitochondrial membrane 17B)
- TRIM2 (tripartite motif containing 2)
- WDR83OS (WD repeat domain 83 opposite strand)
- ZNF862 (zinc finger protein 862)
